HOXA3
Homo sapiens, Enrichr library LINCS L1000 CRISPR KO Consensus Sigs

Set type: genes differentially expressed after knockdown, knockout, mutation or overexpression of the named gene
Resource: https://maayanlab.cloud/sigcom-lincs/#/Download

Up-regulated or higher (243):
A2M, ABCG1, ABLIM1, ADGRG2, ADIRF, ALDH1A1, ANKS1A, ANP32A, ANXA1, ANXA3, APOA2, ARNT2, ASNS, ASS1, ATF3, ATF4, ATP9A, BEX3, BEX4, BTBD3, BTG1, C1S, C3, CACNA1A, CADM1,
CANX, CAV1, CCL19, CCN1, CCN2, CCNG2, CD40, CD55, CD83, CFB, CFH, CGA, CHAC1, CHGB, CHN1, CLU, COL15A1, COL4A5, CPA3, CPE, CTDSP2, CXCL10, CXCL11, CXCL13, CXCL9,
CYB5R2, DDIT3, DHRS2, DLC1, DLG1, DLK1, DLX2, DNAJA3, DNAJB9, DOCK9, DUSP1, EDIL3, EDN3, EGR1, EIF2S3, EIF4B, ELL2, EPB41L4B, FGFR1, FNDC3A, FNDC3B, FOXF1, FRS2, FSTL1, FXR1,
FZD10, FZD6, GALNT7, GNAS, GNG11, GPC3, GPNMB, GRIA2, GSN, HERPUD1, HEY1, HHEX, HLA-B, HLA-C, HLA-F, HNRNPA1, HNRNPH3, HP, HSP90B1, HSPA5, HSPA6, HSPB1, HSPB8, ID1, IDO1,
IFI27, IGF2BP3, IL32, IL6ST, INHBE, INPP5A, INSR, IRS2, ITGA6, ITIH5, ITM2A, KCNJ2, KCNK3, KDM5D, KLF7, KRT18, KRT19, KRT7, LBH, LIMCH1, LSM5, LUM, LXN, LYZ, MAGEA12,
MAGEA3, MAGEA6, MAP7, MCL1, MECOM, MEIS1, MET, MID1IP1, MKNK2, MLLT10, MMP10, MNAT1, MSX1, MTCL1, MTUS1, MXRA7, MYLIP, NBPF10, NEBL, NEMP1, NR4A1, NR4A2, NRCAM, OGT, OPHN1,
P2RX5, PAX6, PCDH9, PCSK1, PCSK6, PDE3B, PDGFD, PDIA5, PERP, PHF10, PIK3IP1, PLCB4, PNN, POGK, PPM1E, PPP1R3C, PPP2CB, PPP4R3A, PRDX2, PSAP, PSAT1, PTGDS, PTHLH, RARRES2, RASA4,
RBMS1, RFTN1, RGCC, RGS16, RHOBTB3, RND3, RNF146, RNFT1, RPS4Y1, RRS1, RSRC2, SAT1, SCARB2, SCD, SCD5, SCGB2A1, SCGN, SCYL2, SDC2, SEL1L3, SERPINA1, SERPINA5, SERPIND1, SERPINF1, SERPING1,
SGK1, SHC1, SIK1, SLC18A2, SLC27A6, SLC35G2, SLC38A1, SLC38A2, SLC7A11, SLCO3A1, SNX13, SNX7, SOD2, SPG11, SPRED2, SRSF1, STAT6, STC2, STXBP2, TBX3, TCIM, TENT5A, TFPI2, TFRC, TGFBI,
TGIF1, TIMP1, TIMP3, TLE5, TMEM43, TNFAIP3, TNFSF10, TP63, TPBG, TPD52L1, TRAM1, TTC17, TTR, VLDLR, XPO7, YIPF3, ZBED2, ZFAND5

Down-regulated or lower (244):
CSPG5, AK4, TMEM14A, CRYM, IGLL1, DNTT, DSG1, EFNB3, SLC25A11, MUC5AC, PNMA2, ELK3, KRT2, STEAP1, NUDT11, TXNL1, ADH1B, PLAC8, RAB33A, NOD2, XPNPEP2, HAS2, EGR3, PIK3C2B, SLC5A6,
CCND2, DCXR, FOSL2, OPN3, MCUR1, IFITM2, DTL, AREG, SERPINB5, TECR, MFAP5, AGPAT1, DEGS1, CCR1, PCOLCE2, TFF2, RNF167, CSTB, HPGD, MOK, PBLD, SLURP1, HMMR, EFNB2, LAMP5,
CCDC47, ARHGEF9, ERI2, SPINT2, RORA, DIPK1A, ANXA6, TYRP1, SPINK1, ICAM2, ETNK1, APMAP, TIMP4, NOTCH1, BPHL, LZTS3, PMVK, CENPU, CENPF, MLF1, ARMCX1, EFEMP1, NRGN, NQO1, TM4SF20,
DPEP1, CLTB, ITGAM, RAP2A, PUF60, CCDC81, TUBB2A, F2R, CHST15, COX7A1, GALNT10, FLNA, KLK5, MAP2K2, GAS1, AQP9, SMAGP, CD300A, PPBP, PYCARD, SUGCT, LY6D, TYMS, PLP1, IPO13,
KLK6, JPT1, S100A8, LSM1, SMC1A, ADORA2B, PLK1, GPR137B, KLF10, PPIF, ADO, GLO1, PCSK1N, PI3, VAPA, TST, TIMM8B, LAGE3, VDR, LSM2, TFF1, TARP, MDK, ACAA2, ROR1,
SFN, SRC, ACTN1, IL1RN, WASHC4, DCTN3, IDH2, EPHB4, SRPX, ACSF2, BCL2A1, CRABP2, VPS4B, NAT1, GALNT1, PRKCB, PLIN2, NPAT, TTC39A, PHF20, TRIB2, ENC1, CXCL3, HOPX, MME,
SPINK5, PRODH, ENO2, UMOD, KLK10, LAPTM5, NMU, FLG, GEM, NAMPT, UQCRC1, S100A7, LGALS4, LYVE1, IARS2, BMP4, EMP1, PPM1G, KRT1, ABCB9, EREG, RNF128, PTX3, GIPC1, MIF,
THBS1, FCGR2B, BARD1, NEK2, OSBPL8, E2F2, ENG, COLEC12, AOC1, COMMD9, KRT14, LCN2, ADA, TIGAR, TMC5, MAGED1, CYB5A, POLR2L, LAT2, FBP1, MRTFB, PLN, DSC1, SFRP1, MAPT,
ADAMTS5, TMEM38B, VPREB1, CTSD, PDZK1IP1, RTN3, STUB1, SEC24A, LY86, SAR1B, PSMB6, CDSN, MAFB, NUSAP1, WDR7, CYP1B1, F12, TRAPPC3, TM4SF4, SNCA, HOXC6, CLIP2, RGS4, ATP6V0D1, ARHGAP26,
SLC46A3, GLDC, PHACTR1, AKR1B10, RTN1, TSNAX, CDC42, PHLDA2, INAVA, AP2S1, DPYSL2, RRM2, S100A9, PDLIM5, STAT4, TSPO, BCL7B, NOTCH3, MCTP1
